colecalciferol
Homo sapiens, DSigDB

Evidence: expression signature from Connectivity Map microarrays

Down in HL60 cells (12):
LOC100653061, LRRC37A3, AK2, GUSBP9, MAT2A, GUSBP3, ZNF224, XPO7, COG5, ZNF652, PCNX1, ATM

Up in HL60 cells (2):
- NCKAP1L (NCK associated protein 1 like)
- SLC16A3 (solute carrier family 16 member 3)
